Gene set: Letrozole-250 mg/kg in Corn Oil-Rat-Liver-1d
Species: Rattus norvegicus
Database: Enrichr library DrugMatrix
Set type: genes differentially expressed in rat or human cells and tissues after a compound
Resource: https://ntp.niehs.nih.gov/drugmatrix/

Up-regulated or higher (282):
Cyp26b1 Insig2 Gadd45a Tor1a Cfap20 Auh Cdh1 Sub1 Naxd Plekhb1 Smim14 Ankrd13c Emc3 Notch2 Pttg1ip Gchfr Enc1 Slc40a1 Nr1i2 Rnf10 Pygo2 Immt Aldh3a2 Adtrp Ppcs
Slc22a1 Myadm Havcr1 Sod1 Rhot1 Cela1 Cyp2c6 Psma6 Ddx27 Vegfa Fcgrt Fth1 Eef2 Acsl4 Tmem150a Pum3 Mapk6 Rnf181 Nme1 Nploc4 Rnf5 Nherf1 Nae1 Cd14 Lrp1
Retsat Tmed7 Pgam1 Cstb Mal2 Vps29 Acsm2 Akr1c14 Slc38a3 Tcp1 Cd74 Pxmp2 Mogs Cyb5a Ivns1abp Manba Snx5 Alas2 Dpys Tpsb2 Erlin1 Urah Rbis Mtx2 C9
Snx3 Herpud1 Ywhah Slc35b3 Psmb7 Pon2 Aox1 Abcc2 Osbpl9 Sft2d1 Haao Sod2 Itih4 RGD1563521 Ndufa5 Aifm1 Atp6v1c1 Cyp51 Polg2 Mtss1 Plbd2 Fmo5 Tsen34 Selenop Pcbp1
Pkdcc Lamtor1 Pfdn1 Uqcrc2 Slc45a4 Abhd14b Cyp3a23-3a1 Arl8b Mrps7 Gstt3 LOC120101643 Timm23 Ddc Serp1 Mxd4 Uba2 Rps6kb1 Acox1 Nr1h3 Gck Snw1 Nrbp2 Avpr1a Rab11a Apcs
Pbld1 Dusp7 Slc38a2 Serpina10 Cp Cyp7a1 Fads1 Apoc1 Srsf11 Zfp354a Rab5if Ppp4r3a Gsta2 Rraga Diaph1 HIAT1 Sumo3 Dnpep Cks1b Hmgcs1 Maob Pccb Rnf139 Ethe1 Esd
Sar1b Lamp1 Pnp Gpm6a Ap2m1 Arf4 Pcsk6 Tmt1a Npc2 Hadh Stbd1 Cisd1 Pyroxd2 Serpind1 C2 Vdr Cpeb4 Decr1 Sdf4 Gamt Nudt4 Slc10a1 Cth Iftap Bkgd
Ptpn11 Ugt2b15 Pitpnb Cd8b Tmem205 Insyn1 Itpa Ephx1 Hmga2 Hspa8 Grpel1 Cyp2c22 Stat3 Acaa1b Cops9 Ctsf Tns1 Apoa5 Ccdc47 Adi1 Glyatl2 Slc6a13 Cyp3a9 Smpd1 Bola1
Grhpr Il6r Lrpprc Atp5mc3 Cltc Zfand6 Mrpl16 C13h1orf115 Dpyd Serbp1 Ctla2a Pnpla2 Srm Ccl6 Cyp1a2 Tram1 Mrps33 Ubl3 Pemt Pon1 Aldh6a1 Fbxw5 Atp6ap2 Cmc1 RT1-Da
UGT1A6 Tmem53 C4bpb SULT1C1 Tmem97 Alas1 Cpt1a Timm10b Cyp3a18 Selenof Mst1 Nit2 Ndufb11 Ctsl Usp5 Dennd5a Hspe1 Gstm1 Ugdh Lurap1l Idi1 Cxcl1 Tmem256 Abcb11 Ppp1r3c
Scp2 Alad Nomo1 Pabir1 Timm13 Nipsnap1 Tsku Sparc Klf9 Hprt1 Ahcy Myo1b Glod5 Tubb4b Acaa2 Inmt Yipf1 Gk RGD1564906 Slc25a20 Lhpp Bnip3l P4hb Minpp1 Marchf6
Canx Sec23b Sec11a Cand1 Sf3b2 Mlycd Adora3

Down-regulated or lower (318):
Uox, Ndufv2, Ldhal1, Tpt1, Nupr1, Secisbp2l, Nme2, Jtb, Ndufb8, Atp5mc1, C3, Shmt2, Ca3, Lcat, Slc27a2, Tnfrsf9, Sdc2, Cbs, Erp29, Cavin3, Anp32a, Nrep, Sdhb, Acadvl, Slc25a30,
Cyp8b1, Acadl, Fgb, Rpl12, Agpat2, Kcna2, Fam120a, Gcgr, Dnajc3, LOC302085, G0s2, Copb2, Azgp1, Acsl1, Plg, Amfr, Nubp1, Cxcl12, Zfp36l1, Vrk3, Fbp1, Hal, Rps15, Pts, Vkorc1,
Glrx3, Orm1, Serpina3m, Tmed2, Ube2l6, Pigr, Septin9, Hsd17b10, Hebp1, Sephs2, Smim8, Apoe, Ran, Cisd3, Rrp7a, Popdc2, Glul, Hacl1, Luc7l2, Gjd2, Rnase4, Gucy1b2, Stac3, Rpsa, Mtor,
Mgst1, Hoga1, Tbca, Aadat, Slc22a7, Vps51, Pgrmc2, Prodh2, Nfe2l2, Sult2a1, Nop10, Fahd2a, Asgr1, Sqor, Csad, Cfi, Cyp4f6, Hmgb2, Rtcb, Comt, Timm10, Lman1, Rps8, Clta, Tst,
Acly, Tsc22d1, Rpl10a, Vtn, Rbp1, Uqcrh, Lipc, Ndufb7, Acta2, Ndufs7, Khk, Srd5a1, Taldo1, H2az2, Ndufb10, Selenbp1, Echs1, Itih3, Spop, Ccdc126, Nedd8, Amacr, Depp1, Atp5mf, Phlda3,
Plpp3, Eef1g, Fyttd1, Rpl6, Gjb1, Slco2b1, C4bpa, Eci3, Serpina11, Trim5, Inpp5b, Wbp1l, Atp5f1c, Rps6, Bsg, Sdhd, Nptxr, Mgat4b, Lypla2, Dynlt3, Rnf130, Pnrc1, Slc25a25, Nsdhl, Pgrmc1,
Ybx1, Rarres2, Dctpp1, Rpl35a, G6pc1, Klkb1, Fads2, Apoa1, Upb1, Atp5po, Gc, Srrm2, Hadhb, Tspan31, Tent4b, Pklr, Sert1, Id2, Ang, Slc22a18, Cyp2e1, Nedd4, Cyp2c11, Akr1a1, Pxmp4,
Eef1b2, HSD3B, Fetub, Dio1, Tat, Gsap, Cdip1, Acy1, Mpnd, Sc5d, Etfb, C1qb, Acox2, Hao2, Fabp1, Tmbim6, Msrb1, Pmvk, Tuba1b, RGD1561181, Lrp6, Abhd2, Fkbp11, Abcc6, Cox7b,
Tmub1, Hspa5, Papolb, RGD1565157, Echdc2, Atp5f1d, Cideb, Ttn, Fahd1, Cycs, Mrps5, Tm4sf4, Shfl, Mtarc1, Pah, Csrp1, Mrps35, Lactb2, Lage3, Gsta3, Mif, Adipor2, Psmd2, Pecr, Col18a1,
Adh1c, Rps19, Alb, Iah1, Rps17, Rpl32, Pc, Tacr1, Inhbe, Eif2s2, Mpc1, Rps3a, Apoa2, Rpl23, Cope, Trap1, Smad5, Mrpl18, Rps11, Gspt1, Pdia4, Ugp2, Mrfap1, Mpp1, Mrpl15,
Arhgef19, Rdh5, Fah, Baat, Stmn1, Wfdc2, Psme4, Ostf1, Dars1, Crem, Oaf, Slc19a2, Ldha, Psmb4, Ddx6, Psmg1, Ndufaf8, Samm50, Ibsp, Hp, Sigmar1, Serpina3c, Prph, Slc25a3, Rps20,
Rpl39, Osgin1, Rpl29, Galnt11, Mrpl27, Gnmt, Hpn, Copz1, Churc1, Arap1, Cpb2, Pck1, Gbe1, Rpl10, Stard10, Dab2ip, Snrnp25, Papss2, Spp2, Commd6, Serping1, Plpp6, Fasn, Akr1d1, Cdo1,
C5l1, Gpha2, Spcs3, Mag, Sult1e1, Cd302, Selenow, Creg1, Bach1, C1s, Helz2, Tars1, Rida, Rps10, Asgr2, Hacd2, Ndufa3, Serpina3n
